IDH3A
Homo sapiens, CM4AI KOLF21J CRISPRi Gene Perturbation Atlas, Harmonizome

Up-regulated genes (192):
ABCA4, ABCA8, ACSL1, ACVRL1, ADAD1, ADAT3, ADRA1A, AKR7A3, ALG10B, ALOX15B, ALOXE3, AMDHD1, ANGPTL6, ANXA10, ARL10, ARL13A, ARL5C, ARSH, ASPA, C17orf78, CARD16, CATSPERH, CD160, CD1D, CEACAM21,
CHRNA6, CHRNB3, CIBAR2, CLDN22, CLDN9, CNTN6, CRACDL, CSNK2A2, CST7, DBF4, DGLUCY, DSG3, DUXB, DYNAP, EBLN1, EDAR, EMX2, ENTPD1, ERVV-1, ETV3L, ETV5, EVPL, FAM90A11, FBH1, FBLN1,
FGF21, FOLH1, GAS2L2, GATA2, GATA3, GATA4, GDF9, GGCT, GJB4, GJD4, GOLGA8N, GP5, GPC3, GPR149, H3-5, HAVCR2, HDX, HGFAC, HILPDA, HNF4G, HPCAL4, HSDL1, HTR4, HYCC2, IGF2,
IL12B, IL21R, IL22RA1, IL3, IL4, ITGA1, KCNA6, KCNE4, KCNT1, KLHL24, KLHL34, KLK3, KLRF1, LHB, LILRA5, LRRC24, LRRFIP1, MAJIN, MAL, MIA, MMP10, MPL, MS4A4A, MYEOV, MYO19,
NF2, NGB, NGF, NHLRC1, NPBWR1, NPR3, NTRK1, OIT3, OR1A1, OR2A1, OR5AU1, OR7C1, OSTN, OVOL3, P2RX1, PADI6, PAPOLA, PDF, PGR, PHF24, PLCD4, POU4F3, PPP3CB, PRDM12, PRPH,
PRR18, PRRT1B, RAG1, RAPSN, RIMBP2, RIPPLY2, RPS6KA5, RS1, RSPRY1, SBSN, SCG5, SCRT1, SEC31A, SIGLEC15, SLC35F5, SLC36A2, SLC6A19, SMIM12, SOWAHA, SPANXC, SPATA31C2, SPATA31E1, SPATS1, SPDYE11, SPINK4,
SPINT3, SRP54, STK35, TAAR1, TBC1D26, TBX2, TBX6, TFRC, TGM7, THTPA, TIMM8A, TMDD1, TMEM236, TMPRSS11F, TNFRSF13B, TNFRSF14, TNFRSF19, TNFSF10, TRADD, TRIM29, TRIM42, TSGA13, TSSK4, TTC22, TTC7A,
TXNDC8, UBE2O, UGT2B17, VMO1, WDR64, WFDC10A, WNT16, YIF1A, ZFP64, ZNF367, ZNF441, ZNF512, ZNF629, ZNF735, ZNF75D, ZNHIT1, ZSCAN4
